# 3hr doxorubicin

Organism: Rattus norvegicus
Source: Enrichr library TG GATES 2020
Set type: genes differentially expressed in rat or human cells and tissues after a compound
Resource: https://toxico.nibiohn.go.jp/english/

Genes (587):
Pdcd4, Zfp467, Mdm2, Kdm3b, Fam180a, Zkscan1, Foxp1, Tram1, Elk3, Ifnar2, Phlda3, Pim3, Sema6a, Rnd3, Cgnl1, Aspm, Trib1, Syne2, Cks2, Akap9, Hnrnpd, Kif20a, Ddias, Irf2bp2, Ccl4,
Mad1l1, Heg1, Rab22a, Gpatch8, Zyg11b, Itsn2, Inhbe, Svil, Trrap, Scaper, Pias3, Eif3a, Rbpms, Ago2, Cdca2, Arhgap24, Srsf2, Gpr146, Plau, Aen, Top2a, Kiaa0040, G2e3, Pkp4, Crim1,
Trak1, Brd3, Sdc4, Klf3, Rhbdd1, Eif5b, Meis2, Pspc1, Pbrm1, Rtp3, Lmnb1, Ptprs, Ubr2, Pomk, Rybp, Ube2h, Bfar, Exoc3l2, Zcchc14, Tp53inp1, LOC685590, Celf1, Slc39a6, Tmem204, Usp2,
Nampt, Pth1r, Smc2, Zfhx4, Mid1ip1, Iqgap3, Cxcl10, R3hdm2, Rhobtb1, Gramd4, Slc5a3, Prtg, Micall2, FAM177A, Mylk, Dock9, Cep120, Nfix, Cdc20, Ttc7a, Sesn2, Herpud1, Daam1, Dcaf4, Myo18a,
Ect2, Ccnf, Kat6a, Maml1, Myorg, Ncoa1, Kdr, Fcnb, Deptor, Agap1, Pla2g12a, Mia3, Mybl1, Nrg1, Rbpj, Taf5, Eif2ak2, Etl4, Nsrp1, Naa15, Cdkn1a, Srek1, Dck, Tbl1x, Fam168b,
Ccng1, Ldlrad4, Hlcs, Asap2, Foxn2, Ip6k2, Usf3, Cyp4f5, Nim1k, C2cd2l, Fosl2, Nkiras1, P2ry1, Klhl7, Nusap1, Tns3, Dlgap5, Zfp189, Cxxc5, Ncor1, Rasgrp3, Id1, Lama5, Evi5, Coq10b,
Smarcad1, Trim33, Knstrn, Ltbp4, Bub1, Zfp395, Myo9b, Akr1b15, Ddx17, Ubac1, Zc3h4, Cdkn1c, Dnajb14, Pdgfrb, Ptpn4, Smc4, Arhgap6, Palm2akap2, Plekha6, Arhgap11a, Adgrl1, Dst, Zfp180, Sin3a, Klf6,
Spry4, Insr, Wwc1, Zfp618, Dusp7, Hopx, Erc1, Golga4, P2ry14, Heatr5a, Pnn, Kif22, Zcchc24, Arhgap26, Irak2, Scaf11, Cdyl2, Mbd6, Zbtb20, Dnaaf9, Kidins220, Cnksr3, Thrb, Ipp, Sec24c,
Clasp1, Nav2, H2AW, Amigo2, Zfp68, Mcur1, Ttbk2, Plk1, Ccl26, Rtn4rl1, Tars1, Wdfy3, Rsrp1, Insig1, Mef2c, Zpr1, Eml4, Trmt1l, Abtb3, Sema3d, Syne1, Setx, Bub1b, Hook3, Keap1,
Gpm6a, Rnf169, Tacc3, Atrx, Egr1, Srsf5, Tnfaip3, Usf2, Nr1d2, Cd83, Esco2, Patj, Actn1, Cgrrf1, Hnf1b, Adgrl2, Kifc1, Tnrc6a, Wipf1, Zeb2, Casp2, Lrat, Cgn, Cep170, Arfgap3,
Zfhx3, Poglut3, Kank2, Zfp518b, Nup205, Sack1d, Kcnj8, Psd3, Sema4g, Rdx, Rnf152, Rere, Proser2, Limk2, Bmpr2, Dtnb, Cdkn2c, Slc25a32, Rbm43, Mcm10, Arhgap42, Enc1, Nfyb, Mfsd2a, Smc6,
Pln, Large1, Pdpk1, Chka, Il1b, Marcks, Sox4, Zfp354a, Smad7, Iars1, Lurap1l, Adra2b, Foxh1, Glcci1, Sec31a, Zfp688, Fzd4, Nup155, Arid4a, Slc16a6, Prpf40a, Ankrd50, Inhba, Mybl2, Phf14,
Kpna3, LOC100912041, Zbtb22, Ep300, Phldb2, Slc10a2, Acvr1c, Atp2a2, Klf12, Ajuba, Cebpb, Ubn1, Ash1l, Kdm2a, Shank2, Anapc2, Tsen2, Veph1, Map2k6, Cblc, Nfib, Gata4, Gpsm2, Sox18, Pdgfra,
Vps13b, Tap1, Cmpk2, Tdrkh, Ankrd33b, Jcad, Cdc42ep2, Ppp3ca, Bcl2l1, Thbd, Bltp1, Plec, Foxn3, Bcl2l11, Rin3, Myo10, Slc25a33, Slc22a23, Tsc1, Cxcl1, Prc1, Kank1, Cd209f, Klf4, Btg2,
Hes1, Spdl1, Dnmbp, Rpl7, Mki67, Cebpd, Pard3, Tet2, Pold3, Srsf1, Tyms, Ddit4, Ier5, Eppk1, Crebbp, H3c1, Mtap, Sptbn1, Golgb1, Prelid2, Ube3a, Oplah, GM44505, Sbk1, Plekhg3,
Bbc3, Ube3al1, Id4, Nlk, Ptprk, Zswim6, Setd5, Ctdspl2, Esrrg, Map4k4, Rps27l, Aurka, Ska1, Lmtk2, Eva1b, Itgb3, Racgap1, Stk10, Trim35, Zmat3, Trim2, Phf6, Sh3bp5, P2ry2, Smim15,
Gdf15, Lgalsl, Onecut2, Axin2, Ier3, Pcdh20, Nupr1, S100pbp, Kif11, Srsf6, Ets1, Gata6, Aff1, Ptprb, Stx2, Ubash3b, Bmp5, Ptprm, Irs2, Mak16, Cenpf, Ggta1, Pcf11, Tmem120a, Narf,
Smtn, Shcbp1, Rbms3, Bloc1s2, Herc1, Thyn1, Znhit6, Myo1e, Nfia, Mgll, Ppp1r21, Arid1b, Fgfr3, Atg10, Sltm, Trio, Nr2f2, Cebpz, Rbm47, Arl15, Tgfa, Kif20b, Bbs9, Pdzrn3, Smarca4,
Lrp6, Tlk1, Baiap2l1, LOC102552369, Prmt2ip, Btg3, Slc6a4, Atxn7l1, Il6r, Med1, Csf1, Tsc22d3, Skida1, Ch25h, Clock, Lyst, Prnp, Vxn, Vgll4, Iqsec1, Tsku, Mt2, Eola1, Dapk1, Tor1aip2,
Snx33, Asxl1, Dtx4, Ahctf1, Pitpnc1, Tbl1xr1, Ccdc149, Frmd8, LOC100909928, Klf15, Slc38a2, G0s2, Depdc1, Junb, Cdk14, Zbtb4, Ccnb1, Sfxn5, Pde4dip, Gtse1, Sox10, Btbd10, Tpr, Tra2b, Rasgef1b,
Maf1, Rhob, Kcnk5, Ercc6l2, Lig4, Ccna2, Tmem51, Pnisr, Ube2c, Pola2, Kif23, Trim59, Zfp420, Cldn25, Dyrk2, Epb41l5, Tfpi2, LOC102553917, Igfbp1, Ppp1r3b, Lpin1, Mest, LOC102550606, Cnot12, Tbc1d14,
Mok, Arl4a, Armcx4, Smchd1, Ppp1r10, Gadd45b, Vcl, Ero1a, Fermt2, Fxyd1, Cadm1, Herc3, Ppp2r2a, Brd10, Plce1, Irs3, Mycbp2, Irf7, Nipbl, Slc25a45, Ezh2, Plxna1, GM4961, Klhl26, Ssh2,
Mlh3, Myc, Pkdcc, Slc25a48, Msi2, Scd, Usp7, Prickle2, Plcb1, Sesn1, Il1rn, Son, Parn, Vasn, Srxn1, Sox7, Rbm25, Cyria, Tpm3, Tppp, Senp7, Lpar6, Tmcc3, Plk2, Arhgap5,
Dcun1d2, Ncapd2, Arid1a, Tnfaip2, Zbtb38, Nfatc1, Khnyn, Socs5, Usp42, Fam43a, Tcf7l2, Fmnl2
